Organism: Homo sapiens
Source: Enrichr library LINCS L1000 Chem Pert
Set type: genes differentially expressed after treatment with a drug or compound
Resource: https://clue.io/

Up-regulated or higher (96):
CCNA1, ZZEF1, VCAM1, ANKRA2, SOS2, TCP11L1, EDEM3, C1QB, ZNF83, MIA2, GRM1, FCGR2C, CHRDL1, ABR, HTR5A, CRNN, VWA7, CLN5, FUT1, H2AX, MRM1, C1QA, MPIG6B, ZZZ3, DYNC1LI2,
IMP4, GRK6, BHMT2, DNAH3, TGOLN2, MELK, NEU2, ZNF451, ETV2, STUM, GOLGA1, ENSA, CCND2, NSG2, DNASE1L3, GADD45A, KCNJ13, PATJ, PAGR1, CCKBR, ARHGAP35, AK2, CRH, PROS1, EPS8L1,
PRDX3, CTBP2, STX1A, BAP1, EN1, CALCRL, GTF2H3, CCNA2, ARPP19, CCDC144A, ADD3, PLS1, APRT, FAM182B, DUSP22, APOE, CLU, FOSL2, IDH3B, EMG1, ATXN2L, DIMT1, NPRL3, PCBD1, ZNF91,
CA5BP1, ITGB1BP1, CREG1, CEP68, APBA1, ARHGAP28, MXI1, LEPR, HNRNPA3, CCR1, DST, BAIAP2, MARS1, AKR1C2, LSM14A, ARHGAP33, CLEC1B, ALDH9A1, ATAD2, CDKN2A, TAF7L

Down-regulated or lower (79):
AASDHPPT ACKR1 ACTR2 ADAMTS8 ADM ALX3 ANKRD49 AP1S2 ARAP2 ARF1 ARHGAP25 ARID5B ARL4C ATXN1 B3GALT1 BBS7 BMP1 BMP4 BMP5 CACNG2 CAPN1 CASP1 CASP3 CCHCR1 CCL22
CCNB2 CCNH CD6 CDHR5 CHD3 CISD1 CLCNKB CROCC CYP2A7P1 DAXX DCAF8 DCLK2 DMAC2L DNAI2 DPYSL4 EHD2 EIF2AK1 EXOSC4 FBN1 FGA FKBP1A GAPDH GART GATA3 GBX1
GPATCH1 GPR137 HADHA HAO1 HFE HLF HLTF HS3ST3A1 HSPA1A IDH2 IL12A INO80B INPP5B KIAA0509 METRN NIPSNAP1 NOSIP NPAS2 P2RY14 P3H2 PRR15L RECK RFX5 RUVBL1 SH3BP5
SLF2 TAF6 TANK TBC1D9

Set: CPC006 SW620 6H-hdac6 inhibitor isox-10.0
